Organism: Homo sapiens
Source: CM4AI KOLF21J CRISPRi Gene Perturbation Atlas, Harmonizome

Up-regulated genes (230):
CCDC194, MOG, HSPB9, ROBO4, PLA2G12B, FGF7, B3GALT2, SIM1, TMEM132C, ACVR2A, RGS12, NR1I2, UBAC2, IVD, FMO1, FAM90A1, GLYATL1B, ENTPD2, LBHD1, HIRA, NR5A1, CAMK1G, CCDC178, ZNF593OS, TIAM2,
ZAR1L, GPX6, AMOTL1, HAL, RGS21, ISM2, CLEC1A, LGSN, YPEL4, CRYAA, LAMP3, CXCL13, MEIS2, PRKCZ, ACSM1, PABIR2, CCNA1, TARS3, ZNF280A, NHLRC4, GNRH2, ZNF441, PCDHA3, RORC, SMPX,
CYP2J2, SPATA46, SCAI, GRAMD2A, TDRD10, PTPN22, SLC22A17, KCNU1, SUN2, ATOX1, CARNS1, SHKBP1, CHRM5, PKN3, PMS2, IL23A, MTNR1B, DRC11L, PCDHB9, FMO2, PAX5, TRIM31, COLEC10, TBX5, HPN,
VAX2, OAZ3, IL2RB, HLF, TBC1D28, DNTT, SPEG, GRAPL, ACOD1, VIT, ACTG2, CCR6, PRSS37, UPK3A, MEIKIN, ASTL, ABCB5, CARD9, CD19, PNMA8B, ERVW-1, HSPB6, FUT3, CX3CL1, HK2,
URAD, NUBPL, EBF3, TMEM225B, MS4A4E, FGF16, MYDGF, SMARCAL1, GTSF1, ST6GALNAC5, MEPE, SMIM43, HMGA2, RDH16, KLK4, NPIPB8, ADH4, NSMCE2, GSG1L2, CRY1, KCNK9, SERPINA5, KISS1, BRICD5, COX7A1,
KLHDC1, DAB2, MLN, SIRAL2, THEM5, ARMC12, LRCOL1, IL16, NHLH1, NR4A3, TTC22, MSRB1, PADI3, SLC7A5, KCNK15, SON, CLEC3A, GDF6, HBA2, FSHR, DTHD1, HTRA4, FATE1, TNFSF15, CTNNA1,
OXER1, VTCN1, LRG1, SHOX2, MIA, NUGGC, NCLN, DDX59, RNASE9, EXOC8, SCG2, CEBPA, ACP3, ASCL3, MAGEA2, ACHE, FGF9, KCNA5, RNASE7, CASP4, MUCL3, FAM20C, BCO1, PTX3, IFNE,
MNX1, CLDN9, PGR, FGF17, ADRA2A, ZPBP, FAM216B, PRDM16, TNN, FZD1, HTR1B, STT3B, CTC1, HNF1B, FSCN3, C2CD4C, MPP4, NEURL1B, CFAP45, SKOR1, GALNT5, RNF183, ATP10B, TTC7B, ASPHD1,
NT5C1A, S100A14, H2BW2, TAS2R43, SIX3, CLEC4C, RHEX, ZMYND10, TFEC, GK3, HSPBAP1, LCT, ITGAL, SLC6A20, DLK1, SPATA3, NABP1, RAB44, SPAG8, DCAF12L2, MAGED4, DHH, TUBA4B, HJV, BORCS5,
EFCAB12, INTS12, CCDC188, HADHB, CLIP4

Silenced gene: RPA3
